Organism: Homo sapiens
Source: Harmonizome dataset LINCS L1000 CMAP CRISPR Knockout Consensus Signatures
Set type: gene perturbation
Association: gene-gene associations by differential expression of gene A following perturbation of gene B
Measurement: gene expression by L1000 assay

Increased expression (249):
TM9SF3, KCNJ16, TIMM22, GNAS, PDGFC, CD40, PROM1, TGM2, AMIGO2, DEFB1, CRYAB, CADM1, SPOCK1, FLRT3, TIMP1, TGFA, MAGEA3, IPO13, CYP1B1, DKK1, COQ8A, CSGALNACT1, PFKP, VEGFA, KCNJ15,
KRT7, PLXNB2, FHL1, ITGA3, RRBP1, TFPI2, COG7, CXCL5, NIBAN1, ARHGEF12, BMP2, SOBP, COL9A2, CHGB, PLOD2, SVIL, GALC, STAT1, PLCB4, TGFBR3, APOL1, CREB3L2, SFRP1, MAOA, CRYBG3,
CUX1, EIF1AY, GABARAPL1, SMAD3, HBEGF, SLC12A2, STATH, MICALL1, PAPSS2, PIEZO1, UCP2, TNFRSF10B, JMJD6, GSDME, LAMC2, TNFSF10, GPRC5A, SYNM, BAZ2B, TES, BST2, ALOX5, FOSL2, PTGER4, KDM5D,
VLDLR, KANK1, EIF5B, PBX3, PTHLH, PENK, SDC4, MX1, DNAJC6, IKZF1, IFI27, CXCL1, IGF2BP2, COL4A6, IDO1, TPCN1, PCDH9, PRSS21, SRPRA, LAMB1, PABPC4, ASNS, FBXW4, OAS2, NOP56,
CARD10, LGALS3BP, JUNB, MT1G, LITAF, ALOX5AP, SMARCA2, ANXA3, GATA6, TGFB1, RHOBTB3, SIK1, NELL1, MEIS2, TNFRSF21, OSBPL10, DNMBP, PARP8, CYP27B1, EHD3, MMP7, KCNK3, RABEP2, CARMIL1, ADAMTS1,
NXN, QSOX1, CXCL8, STAT6, JADE1, BTF3P11, ACSL1, ADGRL2, DHTKD1, KIF3B, ARG2, AMOTL2, KYNU, IRF9, CYP24A1, PPM1H, COLGALT2, NBEA, TMX4, MBD1, LDHB, SPATA20, ABCC3, P3H2, TUFT1,
IRS2, ITGB3, AREG, CNOT4, RNF167, DUSP5, TRIB1, INSR, BTG2, CAPN2, GPX3, BBX, KAT2B, TG, RNF128, ARMCX3, NEUROD1, NF2, PHIP, HSPA5, HSF1, SMTN, LDB3, DGCR8, TRIM8,
ZBTB16, MCAM, PGBD5, RBM26, ITGAV, MT2A, MVP, CHN2, EP300, IFI6, TGOLN2, MGLL, CDCP1, ARHGAP6, ANXA1, USP9X, DEGS1, H2BC21, GYS1, HSPA8, TRPS1, GPRC5B, PHLDA3, WWC1, ING3,
TCN1, ZYX, JAG1, RPS27L, FNDC3B, DEPTOR, CA11, AGRN, SLAMF8, NOP2, RBCK1, ANXA10, KCTD14, DCLRE1C, PRKCA, GRK5, HNRNPA1, TBL1X, GOLGA8A, TNFRSF12A, BASP1, CDR2L, CTSC, BLNK, PDLIM4,
G0S2, BRPF1, CSNK2A1, LYZ, ZMYND8, UBA6, KIF13B, DENND1B, TMCC1, TREM1, XPNPEP1, STK39, PDE8B, SFTPB, CPM, KCNJ2, VNN1, MT1H, HIP1R, PACSIN2, BICC1, APLP2, CHST11, MT1E

Decreased expression (249):
USP7 POLG2 DNMT3A AEBP1 FGFR3 CXCL14 MAP7 SPON1 HOPX FABP4 SPARCL1 SERPINF1 RAPSN CYB5A SELENOP SCP2 TMEM14A HPGD SFRP4 CNN3 STEAP1 EMP1 MFAP2 ASPN GSTA4
AMDHD2 CD99 HMGB3 ARG1 SCGB1D2 CD36 ESR1 COL3A1 MMP11 GGH CLEC2B THY1 S100A7 TFF3 LRRC17 GCH1 PDGFRL GJA1 AKR1C3 CD52 NRN1 VCAM1 F2RL1 SERPINB9 TMEM47
SLC26A3 ARID4A COMP SCGB2A2 PCOLCE MARCKSL1 APOA1 MARCKS GAL AGR2 PLS3 UGT2B17 SYNE3 SPTSSA TUBB2A KCNE4 MPC2 TSPAN6 DCLK1 CALML5 CILP IFITM2 CDH11 TMEM126B HPF1
BGN CRABP2 FGFR1 GABARAPL2 FABP7 MAFB CRIP2 PI3 RPA3 NSG1 CXCL12 SPINK5 CD59 NCK1 CLDND1 POLE2 LORICRIN PANK3 DMAC2L ZG16 COL6A3 CLCA1 SERPINB4 CP ADGRG2
CALD1 CD200 THBS2 FCGRT TIMP3 TYRP1 SDHAF3 ITM2C SCD ECM2 BBOX1 SCGB2A1 NR2F1 RAD51AP1 FRZB ABCD3 ADD3 SERPINB5 ALDH3A2 NINJ2 IMPA2 DCK ADIRF CEL CASP7
YEATS4 LRRC15 PCK1 HOXC6 LEF1 EMP2 S100A9 RARRES2 HP ITGA6 FASN KHDRBS3 LOX SLPI COL5A1 LDB2 CXADR ACYP1 ELN PLSCR4 TMSB15A ELOVL5 ACTA2 COL5A2 FBLN2
APOA2 MAP2K6 FABP1 LAMP5 GGCT FMO5 MSX1 PSMD10 MEF2C MREG BEX1 DSG1 ARHGDIB MGP CST6 TCF4 SERINC5 CDH1 EAPP CLDN4 COL10A1 KRT1 TOM1L1 ELP5 SLC27A5
SPARC TPGS2 NNMT LY6D FST LCE2B OIP5 PDGFD ACTL6A DLGAP5 CRIP1 ITGB3BP EMX2 OLFML2B ADH5 MLF1 S100P ETS2 RBM3 TPSAB1 COL1A2 NUDT6 PTGER3 ERG PLAT
MAD2L1 TGFBR2 KRT2 ARPC5 LOXL1 SELENOT SERPINB3 PLP1 TOX3 CARHSP1 FAM162A CTSK AKTIP ECT2 PKP2 HTRA1 DCN SERPIND1 NDUFB6 L1TD1 DDC ADH1B DACT1 TRAPPC2L SNX7
GEMIN2 MOCS2 DLK1 ADRA2A CENPX CAPZB IQGAP2 ACAT2 AMBP INHBB HPR CDKN2C PMEL SKP2 TTYH1 BARD1 AP1S2 SIGIRR TSPAN7 COL6A2 S100A2 BAALC DDHD2 RAP2A

Gene list: SYPL2
synaptophysin-like 2.  (NCBI Entrez Gene Database, 284612)
Link: https://ncbi.nlm.nih.gov/gene/284612
